Organism: Homo sapiens
Source: Enrichr library Sciplex Drug Perturbation Signatures 2025
Set type: genes differentially expressed after treatment with a drug or compound
Resource: https://jaspar.elixir.no/

Up-regulated or higher (499):
ABCA12, ABHD2, ACTG1, ADAMTS19, ADISSP, ADRM1, AFDN, AGO2, AGR3, AHNAK, AKAP9, AKIRIN1, AKT1S1, ANKRD28, AOPEP, AP1G2, AP1S3, AP5S1, APLP2, ARB2A, AREG, ARFGEF1, ARFGEF2, ARL6IP1, ASPM,
ASTN2, ATP2A3, ATP6V0B, ATP8A2, ATP9A, ATRNL1, ATXN1, ATXN2, ATXN7, B4GALT1, BBX, BCAS3, BCAT2, BICRAL, BRAF, CALCR, CALM2, CALU, CAP1, CAPZB, CBX5, CCDC47, CCND3, CCNY, CCT5,
CD47, CD63, CDC37, CDK19, CDKAL1, CDSN, CENPB, CENPE, CHD6, CHD7, CLDN3, CLIC4, CLIP1, CLNS1A, CLSTN1, CMIP, CNNM1, COBL, COL12A1, COP1, COX6C, CPT1A, CSDE1, CSNK1A1, CTBP2,
CTSD, CUEDC1, CUL7, CYB561, DCAF4, DCTN4, DDI2, DDX42, DDX46, DDX5, DENND1A, DHCR7, DHX57, DLC1, DLGAP4, DMWD, DMXL1, DNAJC3, DPM2, DSCAM, DSTN, DYRK1A, ECE1, EEIG1, EHMT1,
EIF2S2, EIF3B, EIF4G1, ELF2, ELOVL2, ELP2, ENO1, ENSA, EPC1, EPS8, ERBB4, ERC2, ERCC1, ESYT2, ETF1, EXOC6B, EZR, FAAP20, FANCI, FBP1, FHIT, FKBP4, FLOT1, FN1, FOS,
FOXA1, FOXK2, FOXP1, FTH1, GALNTL6, GAN, GATAD2B, GCN1, GFOD2, GIGYF2, GINM1, GMCL1, GNB1, GNGT1, GOLGA2, GOLPH3, GPAA1, GPBP1, GPCPD1, GRID1, GSTM3, GTF2IRD1, GTPBP4, H1-10, H2AC6,
H3-3B, HBS1L, HDGF, HEATR6, HELLS, HELZ, HMGN1, HNRNPH1, HNRNPU, HRNR, HSP90AA1, IDH2, IGSF3, IL13RA1, ILKAP, ILRUN, INF2, IQCB1, IQCN, IRF2BPL, IRF3, ITPKC, JAK1, JMJD1C, JUN,
KANK2, KDELR2, KDM1A, KIAA0319L, KIF1B, KIF1C, KIF5B, KLF7, KLHL24, KLHL8, KNL1, KPNA6, KPNB1, KRT8, KRTAP11-1, KYNU, LARP4B, LASP1, LDLR, LITAF, LMAN2, LNX1, LOC102724023, LRIF1, LSM14A,
LTAP1, LTBP1, MALRD1, MAN1A2, MAN1B1, MAP2K2, MAP4K3, MAPKAP1, MAZ, MB21D2, MECP2, MED13, METTL2A, MGA, MIA3, MICALL2, MIDEAS, MIS18BP1, MLXIP, MMAB, MMP16, MORF4L2, MPHOSPH8, MPP2, MREG,
MRPL10, MRPL13, MRPL37, MTDH, MYADM, MYO9A, N4BP3, NAA25, NALF1, NCAM2, NCOA3, NCOA6, NCOA7, NDUFV3, NECTIN2, NEDD9, NF1, NHERF1, NOL8, NOTCH2, NPC1, NPDC1, NPEPPS, NPR2, NPRL3,
NRBP1, NRIP1, NSMCE2, NT5C2, NT5C3A, NUDT3, NUMA1, NXNL2, OCLN, ODF2, OGA, OSBPL8, OSBPL9, OSGIN2, P4HA1, PA2G4, PABPC1, PACS1, PALLD, PARD6B, PARP1, PCED1B, PCLO, PDCD4, PDE8A,
PDSS2, PDZD8, PER2, PFDN4, PGR, PI4KA, PIEZO1, PKN2, PNISR, PNKD, PODXL, POGZ, POLA1, PPCDC, PPIC, PPM1E, PPP1R13B, PPP2R5E, PRC1, PRKDC, PRKX, PRR11, PRRC2C, PRRT3, PRTG,
PSMD5, PTPN12, PTPN2, PTPRF, PTPRN2, PUM1, PUS7, QRICH1, QSER1, R3HDM1, RAB28, RAB2A, RAB31, RABGAP1, RABGAP1L, RALGAPA1, RAPH1, RDX, RELL1, RERE, REST, REV3L, RHBDD3, RHEB, RIMS2,
RMND5B, RNF10, RNF216, RNF38, ROCK2, RPL13A, RPL18, RPL28, RPL3, RPL30, RPL4, RPL7A, RPL8, RPLP0, RPN1, RPRD2, RPS14, RPS16, RPS19, RPS20, RPS29, RPS4X, RPS5, RPS6KB1, RPS7,
RPS9, RSBN1, RSL1D1, RUFY1, RUNX1, SAE1, SAPCD2, SBF2, SCAMP1, SCD, SCFD1, SCMH1, SCN8A, SCRN1, SEC63, SEMA3C, SENP2, SENP7, SERF2, SERINC5, SET, SEZ6L2, SFXN1, SHISA5, SIL1,
SIPA1L1, SIPA1L3, SKP1, SLC16A6, SLC1A5, SLC20A2, SLC25A15, SLC25A25, SLC44A1, SLC7A2, SLC7A5, SLX4IP, SMAP1, SMARCC1, SMU1, SMURF2, SMYD4, SOX4, SPICE1, SPIDR, SPINT2, SPNS1, SPPL2A, SS18L1, SSR3,
STK38, STOM, SYNE2, SZRD1, TANC1, TAOK1, TAOK3, TASOR2, TBC1D9, TBC1D9B, TBL1X, TBL1XR1, TBX2, TCF25, TCF7L2, TDRKH, TELO2, TENT2, TFDP2, TFF1, THOC1, THSD4, TJP1, TK1, TM9SF3,
TMED3, TMEM135, TMEM150C, TMEM165, TMEM178B, TMEM39A, TMEM64, TMEM87B, TMPRSS4, TNRC18, TOB1, TOGARAM1, TPD52L2, TPM3, TPM4, TRA2A, TRAPPC9, TRIM24, TRIM25, TRIM37, TRIO, TTC3, TUBD1, TXN2, TXNDC12,
UBAC1, UBE2G1, UBE2H, UBE2K, UBE2M, UBE4A, UBL4A, UBQLN1, UBR5, UBTF, UFL1, UGDH, UPF3B, USO1, USP15, USP32, USP34, USP42, USP8, VDAC1, VMP1, VPS13A, VPS13B, VPS35, VPS37C,
WARS1, WASF2, WDR20, WDR26, WEE1, WWOX, WWP1, XIAP, YIPF3, YME1L1, YWHAB, YWHAZ, ZCCHC7, ZDHHC9, ZFP64, ZMYM4, ZMYND8, ZNF292, ZNF33A, ZNF518A, ZNF644, ZNF789, ZNRF3, ZSCAN5A

Down-regulated or lower (498):
ABCC5, ABHD12, ABR, ACACA, ACBD6, ACIN1, ACTN1, ADAR, AFF4, AGAP1, AGR2, AHCTF1, AKAP13, ALCAM, ALG13, ALPK1, ANKLE2, ANKS1B, ANXA2, APBB2, APP, AQR, ARFGEF3, ARHGAP24, ARID5B,
ASCC1, ASXL1, ATAD3A, ATG7, ATP2B4, ATP8B1, ATXN7L1, BAG3, BAZ1B, BAZ2B, BCAS1, BCAS4, BCLAF1, BICDL2, BIRC6, BMPR2, BPTF, BRIP1, BRWD1, BTBD7, CA2, CA4, CADM1, CAMSAP2, CARMIL1,
CBFA2T3, CBL, CCDC170, CCDC88C, CCNL2, CCSER1, CCT2, CD151, CD24, CDC42BPA, CDC42BPB, CDIN1, CDK6, CDYL, CELSR2, CENPF, CENPP, CEP104, CEP95, CERS6, CGGBP1, CHD9, CHID1, CHURC1, CLIC1,
CLOCK, CLTC, CNKSR3, CNNM2, CNOT2, CNPY2, COA1, COL4A5, COPB2, COPE, CPA6, CPLANE1, CRTC3, CSNK1G1, CST3, CTDSPL, CTNND2, CUL3, CUX1, CWC27, CYB5B, CYP1B1, DAAM1, DBI, DCP1A,
DICER1, DLG1, DLGAP3, DNAJB6, DNAJC1, DNAJC22, DNM1L, DNMBP, DOCK1, DOCK4, DOCK6, DOCK9, DSPP, DTNA, DYNLL2, E2F6, EDRF1, EEF2, EFNA5, EIF2AK2, ELAPOR1, ELF3, ELMOD3, ELOF1, EMP2,
EMSY, EPB41, EPHA4, EPHA6, EPRS1, ERGIC1, ERP29, ESR1, EYA2, F11R, FAF1, FAM117B, FANCD2, FBXL18, FBXL20, FBXW4, FBXW7, FGF13, FHIP1A, FLNA, FLNB, FOXO3, FRMD5, FTL, G3BP2,
GALNT10, GALNT2, GAPDH, GATA3, GFOD1, GFRA1, GLE1, GMDS, GNA14, GOLGB1, GPATCH2, GPATCH8, GPD1L, GREB1, GREB1L, GRHL2, GRTP1, GSE1, GSK3B, GTF2I, HECTD1, HECTD2, HELZ2, HIF1A, HILPDA,
HIPK2, HMCN1, HNRNPM, HOMER2, HS6ST3, HSPA9, HSPB1, HSPD1, IDE, IFI27, IFI6, IGF1R, IGF2R, IGFBP5, IMMP2L, INPP4B, INVS, ISG15, ITGAV, ITGB5, ITM2B, ITPRID2, ITSN2, JARID2, KAT6B,
KATNBL1, KCNMA1, KDM2A, KDM5B, KIAA1671, KIF16B, KIF3B, KMT2A, KPNA1, KRT19, LARGE1, LEMD2, LGALS3BP, LGR4, LOC112694756, LOXL1, LPCAT1, LRCH1, LRCH3, LRIG1, LRP5, LRRFIP1, LYPD6B, MACF1, MACROD1,
MACROD2, MAD1L1, MAP2K4, MAP3K1, MAP3K2, MAP3K20, MAP4, MAPK6, MED13L, MED14, MEF2A, MEIS2, MIPEP, MPHOSPH10, MRPS25, MRTFA, MRTFB, MSI2, MTCH2, MUC16, MYB, MYO10, MYO1B, MYO5A, MYO5B,
MYOF, N4BP2L2, NAALADL2, NACC2, NASP, NAV1, NAV3, NCKAP5, NCOA1, NCOR2, NEK10, NEK7, NEMF, NEO1, NFAT5, NMD3, NOS1AP, NPNT, NQO1, NR2C2, NRCAM, NRF1, NRP1, NT5DC1, NUP107,
OCIAD1, OLA1, OSBPL10, PAN3, PARD3, PBX3, PCDH7, PCMTD1, PCNT, PCYT1A, PDXK, PEAK1, PEX14, PHF12, PHF14, PHGDH, PIGL, PIP4K2A, PITPNA, PITPNC1, PITRM1, PKD1, PLCB1, PLEKHA6, PLXDC2,
PMEPA1, POLE2, POLK, POLR2L, PPDPF, PPM1B, PPM1G, PPM1H, PPP1CA, PPP1R12A, PPP3CA, PPP4R3B, PPP6R1, PPP6R3, PRICKLE2, PRKAR1B, PRKCA, PRKCE, PRLR, PRMT2, PRPF40A, PRSS23, PSMC2, PSMC3, PSMD12,
PSMD6, PTMA, PTPRG, PUM3, RAB22A, RAB5A, RAD51B, RALGAPA2, RARG, RBM6, RBMX, RC3H2, RCOR1, RCOR3, RELCH, RFX3, RHOBTB3, RMDN1, RMND5A, RNASE3, RNF115, RNF4, ROCK1, RPL12, RPL27,
RPL32, RPL35A, RPL37, RPL39, RPL6, RPL7, RPS2, RPS24, RPS3, RPS6, RPS8, RSBN1L, RTN3, RTN4RL1, S100A10, S100A13, SAMD4A, SCAF11, SCAF8, SCAMP2, SCARB2, SCCPDH, SCLT1, SEC11A, SENP6,
SEPTIN7, SETD5, SETX, SGCG, SH3RF1, SHTN1, SIAH2, SKA2, SLC12A2, SLC24A3, SLC2A10, SLC38A1, SLC4A10, SLC4A7, SLCO3A1, SLF2, SMARCA5, SMC4, SMG7, SMURF1, SPATS2L, SPCS3, SPTBN1, SRGAP1, SRGAP2,
SRPK1, SRPK2, SRSF10, SRSF4, SSBP2, ST3GAL3, STAT1, STAU1, STX16, STXBP5, SUCO, SULF1, SULF2, SUMF2, SUPT6H, SVIL, SYT1, SYT10, SYTL2, SYTL4, TAF1B, TAF7, TANC2, TET2, TEX2,
TGFB2, THRB, TIAM1, TIAM2, TLK2, TMEM164, TMEM260, TMOD3, TMSB10, TMTC2, TNK2, TNPO2, TNRC6A, TOP1, TOP2B, TPR, TRAP1, TRAPPC1, TRERF1, TRIM33, TRIP12, TSC22D4, TSPAN15, TXNRD1, TYW5,
UBA52, UBAC2, UBB, UBC, UBE2D2, UBE2E2, UBE2O, UBE2R2, UBE4B, UBXN4, UCP2, UGP2, UNK, USP13, USP14, UTRN, VAPA, VDAC2, VKORC1L1, VPS26A, VPS72, VTI1A, WASHC5, WIPF1, WRN,
WWC1, XBP1, YLPM1, YWHAE, ZBTB1, ZBTB43, ZC3HAV1, ZDHHC13, ZFAND3, ZFR, ZIC1, ZMAT4, ZNF431, ZNF512B, ZNF609, ZNF627, ZNF704, ZNF718, ZNF777, ZNF785, ZNF791, ZNFX1, ZRANB3

Gene set: MCF7 A-366 1ΜM 24H
